Set: CPC004 VCAP 6H-sb 216641 hydrochloride-10.0
Species: Homo sapiens
Database: Enrichr library LINCS L1000 Chem Pert
Set type: genes differentially expressed after treatment with a drug or compound
Resource: https://clue.io/

Up-regulated or higher (22):
AAGAB, AK2, AKR1B1, AKR1C1, ATXN7L1, BDH2, BUB1, CACYBP, CCDC33, CCL18, CCL5, CLEC4M, CLTA, COQ8A, EHBP1, EHMT1, ERBB3, FOXF1, NOTCH1, NPRL3, PTPRJ, ZNF821

Down-regulated or lower (19):
ABCC5, AQP7, BAZ2A, BLVRA, BRD3OS, CD24, CDC42BPA, CDC42EP4, CDC5L, COL4A3, COMMD8, DNMT1, GABBR2, MBD3, PIK3C2B, PTPRK, SFRP1, STK38, ZSWIM1
